# tetramisole-2849

Organism: Homo sapiens
Source: Harmonizome dataset CMAP Signatures of Differentially Expressed Genes for Small Molecules
Set type: small molecule perturbation
Association: gene-small molecule associations by differential expression of gene following small molecule perturbation
Measurement: gene expression by microarray

Increased expression (98):
ALDH7A1, ATF6B, BAHCC1, C19orf73, C1QTNF3, CALML3, CAMK1D, CASP9, CEP250, CHRNA3, CNR2, COL6A1, CSF1, CYP2C9, DGKE, DHRS7, DLX4, DOCK4, EHBP1L1, ELN, ELP6, ETV6, FBXO2, FFAR2, FKRP,
FN1, GABRA5, H2AX, HIGD2A, HLA-DMA, HOXC11, IFI6, IFITM1, IL11, ING1, KYNU, LARP6, LEPR, LTB4R, LTBP2, LZTR1, MAPK10, MSI1, MYB, MYL4, N4BP1, NCOA2, NDRG2, NFATC3, NPHP1,
OGFR, PC, PCDH7, PCK1, PDE12, PDIA2, PGR, PPP6R2, PRKAR1B, RAB6B, RASIP1, RHOBTB2, RPH3AL, RPS3A, SAMD4A, SCARA3, SERPINF2, SH3BP2, SIGLEC15, SLC1A4, SLN, SMARCA4, SORBS3, SOX12, SRRT,
SULT1B1, SVEP1, TAB1, TAF1, TAP2, THAP9, TK2, TLR2, TM2D1, TRAK1, TRPC5, TTLL5, UBE3A, USP12, UTRN, VPS50, VPS53, XAF1, ZC3H7B, ZCCHC24, ZNF287, ZNF419, ZNF442

Decreased expression (97):
ABHD4, ACSL4, ANKRD28, ANXA2P3, ARC, ARHGDIG, ARL15, ARMC6, ATP11B, C5AR2, CALCOCO1, CAMK1, CAPG, CASZ1, CEBPA, CIC, CLBA1, CORT, CPTP, CTDP1, DGAT1, DGCR11, DMTN, DUSP13B, ENTREP1,
ERCC4, FAM204A, FBXO31, GEMIN8, GNL3LP1, GPR143, GPR19, H4C6, IFT140, IMPDH1, IRAK4, IRF6, ITGA5, KDM7A, KIAA0319L, KIF13B, KLK5, KRT24, LRIG1, MAP3K3, MC1R, MED9, MFAP2, NOCT, NPTX1,
OLFML2A, OR7E47P, OSMR, OSTF1, OTUD3, PHC1, PHEX, PHLDA3, PIK3R2, PLA2G3, PLCXD1, PLEKHB1, PRAMEF11, PRR4, PTDSS2, RASAL1, RNF126P1, SCNN1B, SEMA4A, SETD1A, SHPK, SLC67A1-AS, SLC68A1, SLC9A8, SPINK5,
STAG3L4, STARD3, SUZ12P1, TEAD1, TENT5C, TFF2, TMEM209, TRMT2A, TRPV1, TTC33, TTLL1, UBXN6, USB1, VASH2, VPS39, XRCC2, ZBTB22, ZBTB44, ZDHHC14, ZNF768, ZSCAN26, ZSCAN31
